# BNTX

Organism: Homo sapiens
Source: Enrichr library LINCS L1000 Chem Pert Consensus Sigs
Set type: genes differentially expressed after treatment with a drug or compound
Resource: https://maayanlab.cloud/sigcom-lincs/#/Download

Up-regulated or higher (246):
HMOX1, SMAD7, SERTAD2, FRS2, GABARAPL1, FOSB, KLF6, DNAJB1, MED17, SLC7A7, FOXC1, ARG2, SP2, SPRED2, EGR1, GEM, DDIT4, FOXJ3, P4HA2, SLC2A1, COL6A2, CRABP1, ATG101, DYNC1LI2, MSX1,
ARID4B, BACH1, RGS2, DUSP2, CHD1, RYBP, PDK3, CD55, ENC1, IL7R, HSPA5, NDEL1, DLX2, TREM1, EIF5, HSPA8, P3H2, RND3, CHIC2, HLA-DQA1, USP47, ATAD2B, ADM, NFIL3, AGO2,
SECISBP2L, PMAIP1, NPC1, JUNB, AKAP17A, COTL1, ARAP2, HTATIP2, DDIT3, FOXF2, PHLDA1, NUDT9, DENND1B, MAP1LC3B, HSP90AA1, HSPD1, UBB, KDM5A, ZNF331, KPNA4, CRYAB, CUX1, IL6R, KLHL24, GAB2,
ID2, RRAGC, NXF1, RC3H2, MED13, SIK1, MYO10, FEM1C, WIF1, IST1, ZBTB43, TUBB2A, DNAJB9, FOSL2, TGFBI, ATF7IP, PLIN2, CCNL1, ZFAND5, BAG3, TSC22D2, IER5, HSPA1A, STX3, ETS1,
BRD2, NEU1, MTF2, HSP90AB1, TES, DNAJA1, DNAJB2, CDKN1A, ZC3H11A, HSPH1, KDM3A, NUP58, FGL2, SLC7A11, DYRK1A, PSMD11, SLC3A2, ZNF430, KDM6B, CEBPG, ASXL2, MAFB, TAX1BP1, MAFG, JUN,
RIOK3, MBP, RLF, ATP6V1G1, KCMF1, GADD45A, CADM1, TXNRD1, RXRA, BTG3, KCTD5, PSME4, CHORDC1, RSRC2, IL11, ANKRD12, SERPINH1, ITCH, COL9A3, YTHDC1, RAPGEF2, BTG1, HSPA4L, ABHD4, COL2A1,
IL10RA, FOSL1, RIT1, STIP1, KLHL21, TUFT1, DNAJB4, FOXO3, TMEM268, HSPA2, USPL1, VEGFA, ID1, AP1G1, CEBPB, BRD4, UPP1, HBEGF, HSPB8, KLF10, PPP1R15A, PTP4A1, DNAJC3, TRIB3, VCPKMT,
CRISPLD2, ATP6V1D, WAPL, ZNF586, NAA16, SUCO, LHFPL2, AHSA1, LBH, CHST11, MCL1, SDCBP, TP53BP2, OSER1, ZNF12, PLK2, HERPUD1, CAPN2, IER2, NFATC3, ZFP36, HSPB1, JUND, MAFF, ASNS,
CREB1, DUSP5, HIVEP1, ATF4, COQ10B, NR4A1, SIRT1, TLK2, BMP2, ATF3, FOS, DUSP1, HECA, IL6, AKAP8L, PICALM, SPAG9, GAREM1, ZNF394, KDM6A, UBR4, GABPB1, CACYBP, JMJD6, TNFRSF12A,
ITGAM, KLF9, PELI1, GADD45B, IRF8, RNF38, IRS2, DUSP8, TRIB1, EIF2AK3, CREBBP, KLF11, YBX3, KLF4, ODC1, OGFRL1, IFRD1, HSPA6, ELL2, SLC2A3, KIF5B

Down-regulated or lower (247):
ADD3, RBM3, ABHD14A, CETN3, PSD3, POLE2, CAMK2N1, DHRS1, OLFM4, SLC35E2B, TBC1D9, TFF3, AKAP12, SPON1, NID2, ROBO1, TSEN2, PLAT, CFB, TRAPPC12, MAD2L1, B4GAT1, MXRA5, MANSC1, FAM162A,
PLGRKT, PIP, GTF2H5, IMP3, MARCKS, TNFSF10, MYB, GALNT7, NDN, SSBP1, IGFBP2, TMT1A, METRN, TRIM22, TM4SF1, PCNA, ARHGAP29, ELOVL6, S100A14, CCNF, PARP4, ZNF185, SCGB2A1, POLR2I, GINS1,
ADO, ACADM, NDUFA5, SLC35A5, HMGN4, NDUFA3, SH3BGRL, TSPAN12, DEPTOR, IMPDH2, TUBB6, HHEX, ZFPM2, TOP2A, PDZK1, NNMT, TPM2, UBR7, TIMM13, ERLIN1, GPD1L, EFR3A, KCTD3, SELENOP, SLC25A4,
PDHB, BCHE, POP5, CALD1, PLSCR4, RAMP1, ARHGDIB, GRIA2, ST6GAL1, PRDX4, NHP2, LCN2, PMS1, ADAMDEC1, DPM3, ASB13, DCPH1, CSTA, SERPINE2, LRRC17, FUCA1, PCYOX1L, GNG11, PBX1, NPY1R,
GLT8D1, DNAJC12, TST, CA12, CP, OXLD1, FCGBP, ACP6, CDK1, IFITM3, PDCD4, TMEM168, DGLUCY, GSTK1, NT5E, CASP2, THYN1, FERMT1, COMMD3, NDUFB3, PDLIM3, COA3, SLC25A12, TMEM187, POLG2,
TXNL4A, SUV39H1, HLTF, NDUFB7, FAM3C, SUB1, TMEM14A, CBR4, COG7, ACSF2, BMI1, GJA1, VPS28, HIGD2A, NDUFS7, PEBP1, FXYD3, COL3A1, CEACAM7, TSPAN4, SDHAF3, TCTN3, ESR1, MRPS33, C3,
SSPN, LIPA, C1GALT1C1, NMU, ATP5MC1, NR2F1, DES, LGALS3BP, FAM216A, DPYSL3, DUOX2, IGFBP5, MCM6, NDUFA7, CD320, GPX1, TMEM50A, TCIM, SRPX, AGR2, LRIG1, PCLAF, PON2, PEX11B, CXCL5,
CEACAM5, RARRES1, ABCC3, ERLIN2, ACOX2, PLAAT4, SRGN, CNN1, PTGDS, HOPX, GAS1, S100A7, CADPS2, MEIS1, CPS1, TFF1, FXYD5, DHCR24, CRIP2, NUDT6, TFPI2, BHLHE41, TSPAN13, CRIP1, IFIT1,
MGST2, WWTR1, ADIRF, CFI, C2CD5, LEPR, TMBIM4, IFITM1, PLN, RAB11A, GATM, SCNN1A, ITGB3BP, SPARC, STEAP1, UGT2B28, SLC4A4, COG2, LGR4, F2R, SERPINB6, NAT1, DLD, TIMP4, CXADR,
SORD, IFITM2, E2F5, GOLGA8A, HLF, DDHD2, S100A8, CRYBG1, FHL1, SLC1A1, MYOF, TIMM9, DPY19L1, COL1A2, MUC16, ARL6IP5, NUP43, CCNA2, SRI, DMD, MRPL15, TRIM14
